Methyl Salicylate-444 mg/kg in Corn Oil-Rat-Liver-1d
Rattus norvegicus, Enrichr library DrugMatrix

Set type: genes differentially expressed in rat or human cells and tissues after a compound
Resource: https://ntp.niehs.nih.gov/drugmatrix/

Up-regulated or higher (304):
Glyatl2, Eef2, Tubb4b, Uox, Diaph1, Pcbp1, HSD3B, Ugt2b15, Pitpnb, Popdc2, Sult1e1, Canx, Sec23b, Creg1, Proc, Rnf139, Hnrnpf, Pdia4, Jagn1, Rps6, Cyb5a, Psmc5, Acsm2, Fetub, Kmo,
Rps19, Mrpl30, Lamtor2, Lgals8, Ehhadh, Mgst1, Spp2, Comt, Nqo1, Uqcrc2, Cyp51, Fads2, Tprg1l, Atp5po, Gstm1, Bcap31, Pdk2, Pdia3, Cyp3a23-3a1, Cltc, Psmb7, Hp, Hprt1, Mbl1, Mrps27,
SULT1C1, Cox7a2l, Cyp1a2, Cops9, Slc25a33, Mrps35, Cyp2e1, Eif3h, Chordc1, LOC120102456, Coq3, Gjb1, Grpel1, Chpt1, Havcr1, Cd74, As3mt, Apoa2, Cyp2a2, Cd63, Ndufb11, Apoe, Auh, Ssr3, Rpsa,
Snrnp27, Echdc1, Rps11, Gnmt, Ebp, Timm10, Papola, Prdx1, Timm23, Gchfr, Fh, Olig1, Txn1, Fam162a, Sdhd, Acss2, Pdlim1, RGD1565157, Serpina3c, Pop5, Gk, Cdh1, Cisd3, Psma4, Sec11a,
Pgam1, Cmc1, Rps8, Fmo5, Creld2, Nipsnap3a, Calm3, Ndufv2, Nlgn2, Cyp2c6, C4bpa, Pbld1, Ndufb7, Timm8a1, Cycs, Plpbp, Hadhb, Osbpl9, Dusp11, Acsl4, Psmb3, Gfm1, Atp5pb, Dcxr, Acox1,
Tfg, Idi1, Echdc2, Atp5f1a, Ebpl, Igfbp2, Akr7a3, Nipsnap1, Cxxc5, Tcea3, Sdf4, Abcd3, Mlycd, Bri3, Trappc13, Dstn, Apoc1, Lypla2, Cth, Decr1, Acsl1, Ppcs, Clu, Psma1, Cyp2c22,
Slc25a20, Psmd2, Slc22a1, Fabp7, Acaa1b, C4bpb, Akr1d1, Gsta2, Hmga2, Pgcka1, Tmt1a, Txnip, Pcca, Crot, Mxd4, Retsat, Stbd1, Rnase4, C13h1orf115, Calm2, Rpl6, Cp, Bcas2, Sdf2l1, Rnf181,
Fabp1, Hmgn1, Med1, Immt, Sult2a1, Pnp, Irak1, Alad, Cyb5b, Snrpel1, Adtrp, C5l1, Reep6, Aig1, Xylb, Asgr1, UGT1A6, Haao, Psme2, Lamp2, Adi1, Atp1b1, Jade1, Hspe1, Cept1,
Fgf9, Sod1, Hadh, Ndufa3, Dnajc12, Rab5if, Cpt1a, Dhdds, Cd14, Acadm, Fads1, Aifm1, Erlin1, Spcs3, Adora3, Ak4, Nme2, Cyp7a1, Ankrd13c, Slc38a4, Adh1c, Gstp1, Psma6, Ldhal1, Uqcrh,
Manf, Cstb, Glod5, Cfi, Gck, Acat1, Smim14, Aldh3a2, Hspb8, Vdac3, Il1rap, Gadd45a, Nr0b2, Ces1c, Tmem9b, Itih4, Pgrmc1, Shfl, Herpud1, Gstt3, Ap2m1, Pgrmc2, Itih3, Hacl1, RGD1564906,
LOC366772, Enpp2, Perp, Slc38a3, Cib1, Epcam, Mpst, Ubqln1, Rdh16, Psmd6, Cmbl, Srsf11, Gclm, Icam1, Ppp1cb, Ephx1, Mrpl27, Tmed9, Sccpdh, Tardbp, Inmt, C1h19orf12, Mtch2, Arf4, Tmem14c,
Sephs1, Slc27a2, Pnpla2, Pemt, Vegfa, Ece1, Stat3, Rbis, Cnn3, Maob, Gpm6a, Slc40a1, Hsd17b2, Ca5a, Rcbtb2, Tmem150a, Ugdh, Esd, Arl1, Chchd3, Abcb6, Mst1, Cpt2, Hspa8, C2,
Mmp2, Ndufa5, Sult1a1, Nudt7

Down-regulated or lower (296):
Aadac Abcb11 Abcc2 Abcc6 Abcf2 Abhd2 Acaa2 Acadl Acadvl Acly Acox2 Agxt2 Akap4 Akr1a1 Akr1c14 Alb Alcam Amfr Ang Aox1 Apoa1 Apoa5 Arap1 Arhgef19 Asgr2
Asic3 Aspg Tat Atp5mc1 Atp5mc2 Atp5mc3 Atp6v0b Avpr1a Axin1 Azgp1 Baat Babam2 Bach1 Bmal1 Bsg Btg2 C18h18orf32 C1qa C1qb C1qbp C3 C9 Ca3 Ccdc126 Cd302
Cdc50a Cdk1 Cdo1 Chmp5 Cisd1 Clpx Cmpk1 Coa5 Cox7b Cpb2 Cpeb4 Cpn1 Crem Ctdsp1 Cul3 Cxcl12 Cyp17a1 Cyp2c11 Cyp2f4 Cyp4f6 Cyp8b1 Ddc Ddhd1 Dek Depp1
Dgat2 Dhtkd1 Dio1 Dlc1 Dnpep Dpys Dus1l Dusp2 Dynlt3 Echs1 Eef1b2 Eif4g2 Eif5 Emc3 Enpp3 Etfb F10 Fam120a Fam98a Fasn Fbp1 Fbxo9 Fcna Fermt2 Fgb
Fth1 Furin G0s2 G6pc1 Gamt Gbe1 Gc Gckr Gda Gjd2 Glul Gorasp1 Gpha2 Grhpr Gucy1b2 Guk1 Hal Hao2 Helz2 Hrg Htra1 Iah1 Id2 Igfbp3 Insig2
Insyn1 Isca2 Itpa Ivd Jun Kat2b Katnbl1 Kcna2 Khk Klkb1 Lage3 Lamtor1 Lcat Ldha Lipc LOC100125365 LOC120101643 LOC302085 LOC682398 Lrp1 Lypla1 Mag Map2k5 Mat1a Mcee
Mdh2 Mgat3 Mgat4b Mif Mpc1 Mpp1 Mrfap1 Mrpl18 Mrps23 Mrps24 Mrps5 Msmo1 Mtarc2 Mvd Mvk Myh9 Napa Naxe Ndufb8 Nedd8 Nek7 Nfe2l2 Nit1 Nop10 Notch2
Npc2 Nr1h4 Nrep Nsdhl Oaf Osgin1 Pabir1 Pah Papss2 Pck1 Pdia5 Pecr Pfdn1 Pfdn5 Pgap6 Phlda3 Pigr Pkdcc Pklr Plk2 Plpp3 Pnrc1 Pc Pon1 Ppa1
Ppp1r3c Prelid1 Prodh2 Prph Psmb4 Psmc2 Psme4 Psmg1 Pts Pttg1ip Pxmp2 Rab29 Rack1 Ran Rarres2 Rbbp7 RGD1561181 Rida Rnf8 Rpl10 Rpl10a Rpl12 Rpl23 Rpl29 Rpl32
Rpl39 Rps10 Rps15 Rps17 Rps3a Rrp7a Sars1 Sdhb Selenof Selenop Serf2 Serpina10 Serpina3m Serpina3n Serpind1 Serping1 Sert1 Sf3b2 Shisa5 Shmt2 Slc17a5 Slc22a18 Slc25a25 Slc25a30 Slc34a2
Slc37a4 Slc39a4 Slco2b1 Slpi Smad5 Smpd1 Son Sparc Spc24 Sptbn1 Srd5a1 Srrm2 Srsf5 Stac3 Stmn1 Sub1 Taldo1 Tars1 Tent2 Tmbim6 Tmed7 Tmem135 Tmem147 Tmpo Tpsb2
Tpt1 Trap1 Tsc22d1 Tsku Tst Tubb5 Txndc15 Ube2b Ube2z Upb1 Urah Use1 Uso1 Vkorc1 Vps51 Vtn Wbp2 Wdr83os Wfdc2 Zfp36l1 Znrf1
